Clk3-Hmga2 Identity Bm Low-Input GSE109090 2
Homo sapiens, Enrichr library RNAseq Automatic GEO Signatures Human

Study: GSE109090
Set type: genes differentially expressed between conditions of a GEO RNA-seq study

Up-regulated or higher (250):
SMPDL3B, NRIP1, ZNF521, TMEM200A, IL27RA, TMEM98, CD164, ZNF880, CD59, CYYR1, MARCKSL1, CYFIP2, LPIN1, F2RL1, PRKCZ, HLA-DRB1, SCRN1, NOD1, FSCN1, SLC39A14, LSP1, EHD2, CHRDL1, MAP4K1, PHGDH,
HBG2, ADGRG6, HP, ALDH1A1, THY1, CARMIL2, CES1, MPZL1, ZNF667, SLC39A10, TRAF5, CBX2, SNX10, NOP53, ITGA9, CD34, FOLR3, RP11-572P18.1, MFAP2, LTBP4, HOXA9, ZFP36L2, CHST11, TNFRSF10D, AMZ1,
RRAGB, TMEM273, MLLT3, PPM1H, TNFRSF10A, CD74, GYPE, ALS2, EFNA1, UCHL1, BIN1, PRDX1, DAPK1, ZEB1, QPRT, RPS2, PXDN, HLA-DOA, CDA, PSAT1, TMEM150A, TMIGD2, SMAGP, NT5C3B, THEM6,
ZNF84, TM4SF1, HLA-DRA, ARHGAP22, CEP68, DEPTOR, IL16, TMEM43, PROM1, NEK6, HLA-DQB1, HSD3B7, TGFBR1, SLC38A1, HOPX, NLRC3, ABCG1, MFAP4, ZNF232, DUSP6, DNMT3A, SMIM24, HOXA7, SPINT1, ABLIM1,
CNN3, SLC25A51, SLC16A2, CD200, SASH3, SLC27A2, SPNS2, CD44, MYC, KAT14, TRIB3, PREX2, PLCL2, HBB, DOK4, DSG2, ALDH2, SLCO4A1, BCL11A, B4GAT1, TRBC2, AMT, NBPF1, EEF1G, SORBS3,
GUCY1A1, CRISPLD1, GSTM5, CLIC2, NRSN2, IL12RB2, DBN1, AKR1C3, MMP2, ICAM3, PDLIM2, JUP, DENND11, FLT3, CCND2, SCHIP1, BEX2, IGHM, VNN1, BAALC, ALKBH2, CALN1, TRIM32, FKBP11, NPDC1,
PIK3IP1, ERMP1, NLRP1, ITM2C, RPL3, GDF15, RBPMS, ELN, MECOM, TGFBRAP1, ARHGEF6, PNMA1, SWAP70, ZNF93, CD79B, NQO1, TRIM47, ANGEL1, MSRB3, LRRC75A, PRKCH, ZNF32, CRHBP, CLK3, PALD1,
SPINK2, RPP25, SELL, MYCN, MAGED1, EDA2R, ERG, MAP7, ZSCAN18, STMN3, SH3BP4, GPAT3, JAML, HAVCR2, GIMAP6, IDS, KIT, PTPRCAP, HLA-DRB3, CLEC3B, HLA-DPB1, TYSND1, ALDOC, ASB13, ZNF614,
GCHFR, ITPRIPL1, NPR3, FGD5, CYP1A1, ITM2A, CD109, CD244, P2RY8, EIF3L, SOCS2, RPS18, PXN, HLA-DMB, CYB561, FHL1, HLA-DMA, HLF, GPR146, ZIK1, RCN1, TSPYL5, HLA-DPA1, TRAPPC6A, EFCC1,
FCHSD2, AL513412.1, ELK3, TMEM25, ZNF439, TNFSF8, CEACAM8, CEACAM1, MAGED4, MATK, AF011889.5, CIITA, SPTBN1, TRO, MXD4, RNASE3, ERAP2, GBP5, HLA-DRB4, RHEX, AL513122.1, CALCRL, TMEM268, CD52, C3orf80

Down-regulated or lower (250):
ABCC3, ABHD16A, ACADVL, ACCS, ACTN1, ADA2, ADCY6, AHCYL1, AKAP19, ANK1, ANLN, AOAH, APBA2, APOBEC3B, ARHGAP18, ARHGAP6, ASAP2, ASGR2, AZU1, BANK1, BIN2, BUB1, CAMK1, CAVIN2, CCND1,
CCND3, CCNH, CCR2, CD63, CD84, CDK5RAP2, CDKN2D, CENPF, CKAP2L, CLCN4, CLEC11A, CLK2, CMPK2, CMTM5, CNDP2, CNTRL, CTNNAL1, CTR9, CTTNBP2, CXCL2, DAAM1, DAD1, DBNL, DDX60L, DHX58,
DLC1, DNMT1, EGR1, EIF4G2, ELANE, ENDOD1, EPS8, EPSTI1, EXOC3L2, F13A1, F2RL3, FANCD2, FANCG, FANCI, FCER1G, FCGR2A, FCGRT, FERMT3, FOXRED1, FYB1, GAB3, GATA1, GCNT1, GFI1B, GLUL,
GMPPB, GMPR, GP1BA, GP1BB, GP6, GP9, GPR183, GRAP2, GSDMD, H2AC6, H2AX, H3-3B, HBD, HDAC6, HECTD3, HERC2P2, HERC2P9, HERC5, HERC6, HMGCS1, HMMR, HPSE, IFI27, IFI44, IFI44L,
IFIH1, IFIT1, IFIT2, IFIT3, IFITM3, INSIG1, IRAG1, IRF7, IRF9, ISG15, ITGA2B, ITGA6, ITGB3, ITGB5, IVNS1ABP, KALRN, KCNK6, KIF20B, KIFC1, KIFC3, KNL1, KPNA2, LAP3, LAT, LCN2,
LGALS1, LINC03040, LMNA, LOXL3, LRP12, LRRCC1, LTBP1, LTC4S, LY6E, LY6G6F, MADD, MBOAT2, MFSD2B, MICALL2, MKI67, MMRN1, MPIG6B, MPP1, MS4A3, MT2A, MX1, MX2, MYBL2, MYL12A, MYLK,
NAGA, NAIP, NCAPG, NCAPG2, NCAPH, NECTIN2, NID1, OAS1, OAS2, OAS3, OASL, OSTM1, P2RX1, P4HB, PALM2AKAP2, PARP12, PARP9, PDE5A, PDLIM1, PDLIM5, PF4, PIK3R6, PLEK, PLEKHG3, PLSCR1,
PPIF, PPP1R14A, PRKAR2B, PRKCD, PROS1, PRTN3, PTGIR, RACGAP1, RASGRP2, RECQL4, RELCH, RFX2, RGS10, RGS6, RIGI, RNASEL, RRM2, RTN1, SAMD14, SAMHD1, SAT1, SELP, SEPTIN5, SESTD1, SH3BGRL3,
SIGLEC1, SLA2, SLC18A2, SLC24A3, SLC2A3, SLC30A5, SLC37A1, SLC44A1, SPAG5, SPG7, SPTA1, SPTB, STAT1, STAT2, STOM, STRIP2, STXBP2, TBXAS1, TCIRG1, TEX2, THBS1, TMEM87B, TMSB4X, TMT1B, TPM4,
TPP1, TPST2, TRPC6, TTC7B, TTK, TUBA1C, TUBA4A, TUBA8, TUBGCP4, TYMP, UBASH3B, UBE2C, UNC93B1, USP18, VASP, VCL, VEGFA, WNT11, XAF1, XK, YARS1, YIF1B, ZEB2, ZWINT, ZYX
